CPC015 MCF7 24H-pifithrin- a hydrobromide-10.0
Homo sapiens, Enrichr library LINCS L1000 Chem Pert

Set type: genes differentially expressed after treatment with a drug or compound
Resource: https://clue.io/

Up-regulated or higher (16):
ELAVL4, ITGA2, DTNA, AMDHD2, BATF, BAG4, USP14, CLN3, C14orf93, DNAI2, IPO9, DSG2, CCNC, NHLRC2, ADH5, CCL18

Down-regulated or lower (8):
ABR APOA1 ATP9A CASP10 CEP104 POP4 TNFRSF25 WASHC3
